# CRCGN008_HEPG2_24H:F03

Organism: Homo sapiens
Source: Harmonizome dataset Carcinogenome Chemical Perturbation Carcinogenicity Signatures
Set type: small molecule perturbation
Association: gene-small molecule perturbation associations by differential expression of gene following small molecule perturbation
Measurement: gene expression by L1000 assay

n-butyl chloride 10.2 um perturbation at 24 h in HEPG2 (Carcinogenome)

Increased expression (503):
HERC6, MLLT11, E2F2, ADRB2, SNAP25, CHN1, SQOR, GSTZ1, INPP4B, CCL2, LOC122526780, CDC45, MSRA, FZD7, PPARG, EPHB2, OXCT1, RPL39L, HLA-DMA, H2BC21, NANOS3, HOXA10, IL1B, RPP38, SLC25A13,
ADGRE5, TAC4, CXCR4, TIMP2, CBR1, P4HTM, EDN1, TBP, UBQLN2, WDR7, IFIT1, TIAM1, SH3BP5, CEBPZ, ANO10, DDX60, DNMT3A, DCUN1D4, DYRK3, MCOLN1, ABHD6, KDM5A, ISG15, GPC1, STIMATE,
SSBP2, FGGY, TXNL4B, NR3C1, CXCL2, FZD2, SYTL3, MYLK, XPNPEP1, NUDT9, CCKAR, PEX12, CHMP6, INSIG1, ADO, CAVIN3, MLH3, NMNAT2, GATA3, IFI6, ITGA5, ATRIP, ALX4, BAAT, LOXL1,
ATXN7L1, OAS2, GNA15, ABCD1, LGALS9C, CUX2, EID1, ACTG2, DNM1L, ZNF532, LILRB1, JADE2, ADIPOR2, WRAP53, CDK19, RRAGA, PNPLA6, GPT, ANKRD17, PCDHGA3, INA, ARHGEF40, CCDC68, BCL10, PRRX2,
DCHS2, KLHL2, RCBTB2, RAB31, SMARCB1, DEPDC5, MICALL1, SLC16A2, OSR2, CENPQ, CST2, CCDC170, IFT56, THAP7, BPHL, GCHFR, SLC22A4, UPF2, CCP110, MAP7, SCAND1, DUSP10, ABCG2, CHRND, EYA1,
GDAP1, KLHL22, TXNRD3, SIGLEC9, THBS3, GLB1L, LGR4, LRRC23, MTERF4, DOK3, IFI44L, FOXH1, CCR1, PARP1, CNTFR, TRMT2A, TSPYL4, OSBP2, CTDP1, TOP3B, WDR62, AIRE, SLC27A5, CER1, RTN4,
NFATC4, MCUR1, CCDC85B, COL13A1, IGF2, EPHA3, SERINC5, ATOH1, HAND1, NMUR1, SAMD4B, PIK3R5, LEFTY2, LY86, BBS4, LNX1, RIGI, HS3ST2, NUP133, SPATA7, ASTE1, CT55, SLC6A9, SYT1, SNCB,
WARS2, LRIG3, KLF15, SGMS1, ACTL6B, FAM76A, GLI2, NFIX, CTNNB1, SLC36A1, TP53I3, RCN3, XDH, RELB, STX1A, SOX21, ARHGAP10, OASL, METTL16, PRLH, PPP4R3B, THSD7A, SLC22A1, PCDHB11, ATP6V0D1,
CBY1, MMP1, MX1, HPR, PDZRN3, FFAR2, TSPAN5, PCDHGA1, COL6A1, SLC35A3, CLTCL1, GLI3, TGM5, WDFY3, ZNHIT2, TTI2, RBFOX2, MICU1, KCNK1, RAB3A, PON1, RAP1GDS1, WNT3, ARID4B, MPV17L-BMERB1,
HOXA11, PAX1, IFITM1, PDE11A, LRRN3, GABRB3, TDP1, SPI1, LILRB2, FAM120C, TCERG1, PARP12, CNPY3-GNMT, ADM2, ZNF226, KCNJ9, NDP, FLVCR2, NFE2L2, COL5A3, KAZALD1, PM20D1, CBR4, KIAA0513, SLCO1B3,
ABCB6, ADAMTSL4, CCDC70, THRAP3, TUB, ADAMTS2, COL4A1, LPAR2, HLF, FGF8, NAGK, OSGEPL1, FKBP8, A1CF, LAMTOR3, PRR15L, KCNJ6, SRC, AGO3, CREG1, RUNDC3B, BTK, ABCB11, NCF2, MCAT,
ZNF225, TBX3, RAB30, TRPM2, EZR, IFIT2, PDE7B, INSL4, FRMD4A, CSGALNACT1, ADH5, NDST3, TMEM106B, P2RY6, GNG13, UTRN, LOC107987479, CCL1, MOK, GTF2A1, EMILIN1, DCPH1, SLC38A7, UBA7, LILRA2,
XAF1, SCN1B, TRMT11, AP2B1, RASIP1, HIVEP3, PLAU, PILRA, TAF9B, CYTH1, TOM1L2, IKBKE, STMN2, FRRS1L, CCDC40, SYN1, NYNRIN, LOC107987462, GUCA1B, SLC35F6, COL5A1, GPR68, GABRA1, MILR1, SCN2A,
CD248, SEC22A, SSTR1, STXBP2, IFIT5, CYCS, ETNPPL, MYH13, TSSK2, CLPB, PAF1, RBP1, OLFML2B, MROH7, BCHE, BMP1, PCDHGA10, BASP1, TTC12, IFI44, ST8SIA2, FANCC, COL16A1, TEF, SNAP91,
SMARCA5, LFNG, OAS1, SLC10A1, MEIS1, OAS3, NHLH1, NR1I3, DENND2D, PTBP2, ZNF771, TMA16, AGFG2, PRR3, CFHR5, SNX2, KCNAB2, FAM163A, PHKG1, HERC3, CRH, BBS7, AARSD1, MEX3C, CSF1R,
CTSD, RSPH6A, MBNL2, MAPKAPK5, ADAM2, CST1, PFKL, RBFOX1, HSPA4L, HLA-DQB2, ZNF672, BST2, HBZ, IFT70A, MAP9, ELP4, FYN, CPZ, CDC42EP4, CELSR3, CCT6B, CDA, ARSA, ENOPH1, CREM,
KANSL3, ZBTB5, MANEA, RPA3, IFT81, FBXO7, LOC102724560, PACRG, ZNF174, AQP9, HIC1, KCNA3, MKLN1, ZMYND10, OVOL3, LNPEP, IRF5, TRPM8, TFAP2A, C8G, HROB, ADGRE2, JMJD4, MAP3K10, IKZF1,
HOXA7, CLEC5A, BDNF, SAP30L, SULT1E1, PSD3, MFAP2, DGKQ, CDCA4, EVC, SEC24B, TTLL7, MST1R, ADAM11, EDNRA, DDX24, PPP1R10, EVL, BMPR1B, MANBA, CASR, SLC16A6, DSG2, PPFIA2, PLSCR3,
EFS, MYRIP, COL7A1, NRTN, TUBA4B, ADD1, CCL24, IFI30, CSAG2, REEP4, CDX4, DNAI7, KIF3A, MTR, CCDC134, KIT, MYBL2, TAC3, DZIP1, JMJD1C, IL13, TACC3, ZNF185, STXBP1, NUDT6,
RSAD2, MATCAP2, NPY, CPLANE2, PRPF38B, NOSIP, NEUROD4, CEP170, GJA3, CSRNP3, ATP2B1, SARAF, CYP3A43, CDPF1, P3H1, ZNF227, PRKCE, EXOSC9, PHOX2A, CRY2, UFM1, GALP, POM121L2, IFIT3, FN3K,
TGFBI, CNTN1, TREH

Decreased expression (268):
DNAJA3, TIMM9, SLC35F2, CCNB1, TCTN1, CHMP4B, PCNA, LDHD, SLC35A1, LOC124907782, ITGB1BP1, ISOC1, CCDC86, NRIP1, CCNB2, HERPUD1, ARID5B, FBXL12, HSD17B10, MAPK13, MRPS2, DHRS7, ZW10, RPIA, ACAA1,
PLEKHJ1, GTPBP8, ZDHHC6, CASP7, CD320, RFC2, FGFR4, MSH2, TBX2, TCEAL4, SECISBP2, BLMH, PKIG, LAGE3, ALDH1A1, NPDC1, HSPB1, EXOSC8, GNAS, TMEM50A, TLCD3A, PRKCD, STIP1, ENTPD6, KLHL21,
NLRP2B, PPP2R5E, UNC50, KDM7A, SYNE2, TMEM109, HAX1, SEC61G, SAE1, ATG101, SPATS2, PARN, ECD, ABCF3, FOS, DFFA, HSPA8, RPS27L, HLA-C, ZNF91, FOSL1, PAM16, TXNDC9, MSX1, PTPN3,
LDHC, P4HA2, HMG20B, PUS1, NSMCE4A, RPL38, CRYZ, FABP5, MAP1LC3C, SLC12A8, HMOX2, CRK, ZNF512B, POMGNT1, PI4KB, SNCA, RPS4X, VBP1, PSMA3, TOP6BL, LYZ, VPS72, TIMCC, VPS4A, EXT1,
TMEM260, ETFA, PLS3, RPL19, TOPBP1, MRPL48, NT5DC2, SNX15, GFPT1, STX4, NOL8, ATP5PD, MORC4, LSM6, GSTM2, PLIN2, ACTG1, CLCA2, EED, FOXO4, TGFB3, BAHD1, PRPF4, TRIP4, GABARAPL2,
SPDEF, MZT2A, SKIC8, THYN1, RPL10A, TBC1D9B, FHL2, METTL25B, HLA-A, RANGRF, TSKU, RPLP2, NFU1, SLC29A2, NCAPG2, WSCD1, SLC7A5, NFS1, YTHDF1, CBFA2T3, SPARC, NDUFA8, PRPF19, PSMD7, CERS4,
SNRPB2, PPP1R13B, CPVL, EIF3J, PRPSAP1, RAB38, HLA-B, RSL1D1, MFF, SPTLC1, PALM2AKAP2, SELENOW, PPP1R26, RPS6KA3, FDXR, RCC1L, NME3, FKBP3, CHCHD3, ATP6V0A4, A2M, NFKBIE, PPP1R8, CCL20, CDK2AP2,
BIN2, CD58, TFCP2, ZNF430, ANKRD10, CD70, IL33, RAB5B, ELAPOR1, FAM20B, HOPX, ACTR10, NIF3L1, POLR2G, PRKCQ, PARK7, S100A4, CATSPER2, POLR2H, SEC16A, POP5, E2F6, METTL9, TPT1, CCNA1,
TMEM214, ZNF354A, PFDN2, CKS1B, MAP2K1, KIF14, DYNLT3, NXT1, TCAP, NOX4, ZNF85, TM9SF3, ARMCX6, ARFIP2, ZNF500, NALF2, EIF3I, CXCL9, DENND4B, FBXW2, FAM193B, ALDH18A1, LSM5, IDE, SYNGAP1,
NANS, PIGT, MMP8, PPP1R1A, PLS1, CLPX, EEF1B2, TBC1D10C, PDCL3, IFT52, JTB, LOC122539214, TMED3, ERBB2, POLA1, COPS5, TNMD, FAM131B, NCAPD3, RPL26L1, CNPY4, MARCHF5, SH3GLB1, GALNT6, RRP9,
IGF2BP2, FZD6, DKC1, GPHRA, TEX10, RPS20, ARMCX3, BFAR, USP39, IL36G, PIGF, CMC4, MAPRE1, CCR6, B3GAT1, RPL13A, KHDC4, JPT2
